Gene list: CRCGN011_HEPG2_24H:O07
Species: Homo sapiens
Database: Harmonizome dataset Carcinogenome Chemical Perturbation Carcinogenicity Signatures
Description: oxytetracycline.hcl 40.0 um perturbation at 24 h in HEPG2 (Carcinogenome)
Set type: small molecule perturbation
Association: gene-small molecule perturbation associations by differential expression of gene following small molecule perturbation
Measurement: gene expression by L1000 assay

Increased expression (92):
- PCK2 (phosphoenolpyruvate carboxykinase 2, mitochondrial)
- DDIT4 (DNA damage inducible transcript 4)
- EIF4EBP1 (eukaryotic translation initiation factor 4E binding protein 1)
- TAC4 (tachykinin precursor 4)
- NR1H2 (nuclear receptor subfamily 1 group H member 2)
- TRIB3 (tribbles pseudokinase 3)
- CHMP6 (charged multivesicular body protein 6)
- INTS3 (integrator complex subunit 3)
- H2BC12 (H2B clustered histone 12)
- CTSL (cathepsin L)
- MTHFD2 (methylenetetrahydrofolate dehydrogenase (NADP+ dependent) 2, methenyltetrahydrofolate cyclohydrolase)
- AMDHD2 (amidohydrolase domain containing 2)
- BACE2 (beta-secretase 2)
- PLS1 (plastin 1)
- MAP7 (microtubule associated protein 7)
- MOK (MOK protein kinase)
- CNPY3 (canopy FGF signaling regulator 3)
- BZW2 (basic leucine zipper and W2 domains 2)
- CHN1 (chimerin 1)
- INPP1 (inositol polyphosphate-1-phosphatase)
- AARS1 (alanyl-tRNA synthetase 1)
- NMU (neuromedin U)
- CYCS (cytochrome c, somatic)
- MYC (MYC proto-oncogene, bHLH transcription factor)
- PYCR1 (pyrroline-5-carboxylate reductase 1)
- SRC (SRC proto-oncogene, non-receptor tyrosine kinase)
- EVL (Enah/Vasp-like)
- TXNRD1 (thioredoxin reductase 1)
- SEL1L3 (SEL1L family member 3)
- PFDN2 (prefoldin subunit 2)
- ARHGEF2 (Rho/Rac guanine nucleotide exchange factor 2)
- PHGDH (phosphoglycerate dehydrogenase)
- NDUFV1 (NADH:ubiquinone oxidoreductase core subunit V1)
- GATA2 (GATA binding protein 2)
- KLRC4-KLRK1 (KLRC4-KLRK1 readthrough)
- RELB (RELB proto-oncogene, NF-kB subunit)
- YARS1 (tyrosyl-tRNA synthetase 1)
- BUD23 (BUD23 rRNA methyltransferase and ribosome maturation factor)
- CDC45 (cell division cycle 45)
- MARS1 (methionyl-tRNA synthetase 1)
- GTPBP2 (GTP binding protein 2)
- DIPK1A (divergent protein kinase domain 1A)
- ASNS (asparagine synthetase (glutamine-hydrolyzing))
- CARS1 (cysteinyl-tRNA synthetase 1)
- ADGRG1 (adhesion G protein-coupled receptor G1)
- TSKU (tsukushi, small leucine rich proteoglycan)
- CLPX (caseinolytic mitochondrial matrix peptidase chaperone subunit X)
- ASL (argininosuccinate lyase)
- MRPL37 (mitochondrial ribosomal protein L37)
- IKZF1 (IKAROS family zinc finger 1)
- PSMB8 (proteasome 20S subunit beta 8)
- MTR (5-methyltetrahydrofolate-homocysteine methyltransferase)
- SARS1 (seryl-tRNA synthetase 1)
- PPP4R3A (protein phosphatase 4 regulatory subunit 3A)
- EZH2 (enhancer of zeste 2 polycomb repressive complex 2 subunit)
- ADAR (adenosine deaminase RNA specific)
- SHC1 (SHC adaptor protein 1)
- BCHE (butyrylcholinesterase)
- RPS6KB1 (ribosomal protein S6 kinase B1)
- PPIE (peptidylprolyl isomerase E)
- DNM2 (dynamin 2)
- PDGFA (platelet derived growth factor subunit A)
- UBE3C (ubiquitin protein ligase E3C)
- MAGEA6 (MAGE family member A6)
- CD8A (CD8 subunit alpha)
- AKAP11 (A-kinase anchoring protein 11)
- AGK (acylglycerol kinase)
- RABEPK (Rab9 effector protein with kelch motifs)
- USP20 (ubiquitin specific peptidase 20)
- TARBP1 (tRNA guanosine 2 -O-methyltransferase TARBP1)
- MACF1 (microtubule actin crosslinking factor 1)
- SLC75A1 (solute carrier family 75 member 1)
- KLRF1 (killer cell lectin like receptor F1)
- CDK19 (cyclin dependent kinase 19)
- COG2 (component of oligomeric golgi complex 2)
- LOC128125814 (uncharacterized LOC128125814)
- CASC3 (CASC3 exon junction complex subunit)
- USP36 (ubiquitin specific peptidase 36)
- FPGS (folylpolyglutamate synthase)
- ATP6V1F (ATPase H+ transporting V1 subunit F)
- SYNGR3 (synaptogyrin 3)
- NDE1 (nudE neurodevelopment protein 1)
- CRCP (CGRP receptor component)
- SIDT1 (SID1 transmembrane family member 1)
- POLD4 (DNA polymerase delta 4, accessory subunit)
- SCN3A (sodium voltage-gated channel alpha subunit 3)
- ENPP2 (ectonucleotide pyrophosphatase/phosphodiesterase 2)
- CYB5R5 (cytochrome b5 reductase 5 (putative))
- CDK6 (cyclin dependent kinase 6)
- TAF2 (TATA-box binding protein associated factor 2)
- GGPS1 (geranylgeranyl diphosphate synthase 1)
- EIF2S3 (eukaryotic translation initiation factor 2 subunit gamma)

Decreased expression (105):
- PCNA (proliferating cell nuclear antigen)
- TCTN1 (tectonic family member 1)
- CCNB2 (cyclin B2)
- ACAA1 (acetyl-CoA acyltransferase 1)
- ATP6V1D (ATPase H+ transporting V1 subunit D)
- FDFT1 (farnesyl-diphosphate farnesyltransferase 1)
- TMEM97 (transmembrane protein 97)
- FABP5 (fatty acid binding protein 5)
- RPS4Y1 (ribosomal protein S4 Y-linked 1)
- ZNF586 (zinc finger protein 586)
- SOAT2 (sterol O-acyltransferase 2)
- ALDOC (aldolase, fructose-bisphosphate C)
- HMGCR (3-hydroxy-3-methylglutaryl-CoA reductase)
- AURKB (aurora kinase B)
- PGM1 (phosphoglucomutase 1)
- HSPA1A (heat shock protein family A (Hsp70) member 1A)
- HMGCS1 (3-hydroxy-3-methylglutaryl-CoA synthase 1)
- MAPK13 (mitogen-activated protein kinase 13)
- GRWD1 (glutamate rich WD repeat containing 1)
- OXA1L (OXA1L mitochondrial inner membrane insertase)
- LSM5 (LSM5 homolog, U6 small nuclear RNA and mRNA degradation associated)
- HACD3 (3-hydroxyacyl-CoA dehydratase 3)
- CHEK1 (checkpoint kinase 1)
- KIF11 (kinesin family member 11)
- MYOZ3 (myozenin 3)
- KCNJ2 (potassium inwardly rectifying channel subfamily J member 2)
- ISOC1 (isochorismatase domain containing 1)
- RLN1 (relaxin 1)
- DDB2 (damage specific DNA binding protein 2)
- MYBL2 (MYB proto-oncogene like 2)
- AURKA (aurora kinase A)
- EBF2 (EBF transcription factor 2)
- CCNA2 (cyclin A2)
- AZGP1 (alpha-2-glycoprotein 1, zinc-binding)
- KIF18A (kinesin family member 18A)
- DDX3Y (DEAD-box helicase 3 Y-linked)
- HMG20B (high mobility group 20B)
- GFPT1 (glutamine--fructose-6-phosphate transaminase 1)
- SPAG4 (sperm associated antigen 4)
- CCT6A (chaperonin containing TCP1 subunit 6A)
- HJURP (Holliday junction recognition protein)
- ZNF552 (zinc finger protein 552)
- IQSEC3 (IQ motif and Sec7 domain ArfGEF 3)
- PSRC1 (proline and serine rich coiled-coil 1)
- POLK (DNA polymerase kappa)
- CDC25B (cell division cycle 25B)
- SEMA6D (semaphorin 6D)
- ARMCX2 (armadillo repeat containing X-linked 2)
- DNAH7 (dynein axonemal heavy chain 7)
- CLEC4E (C-type lectin domain family 4 member E)
- MIMS2 (mitochondrial inner membrane structural 2)
- IFT46 (intraflagellar transport 46)
- KCTD12 (potassium channel tetramerization domain containing 12)
- CDC20 (cell division cycle 20)
- SLC28A3 (solute carrier family 28 member 3)
- ADI1 (acireductone dioxygenase 1)
- CXCL6 (C-X-C motif chemokine ligand 6)
- TM9SF2 (transmembrane 9 superfamily member 2)
- ABCD3 (ATP binding cassette subfamily D member 3)
- PALS1 (protein associated with LIN7 1, MAGUK p55 family member)
- ZNF211 (zinc finger protein 211)
- KIF23 (kinesin family member 23)
- FHL2 (four and a half LIM domains 2)
- PANK2 (pantothenate kinase 2)
- NUP85 (nucleoporin 85)
- GDF15 (growth differentiation factor 15)
- NASP (nuclear autoantigenic sperm protein)
- VSTM4 (V-set and transmembrane domain containing 4)
- COX16 (cytochrome c oxidase assembly factor COX16)
- EFEMP2 (EGF-like fibulin extracellular matrix protein 2)
- NCF2 (neutrophil cytosolic factor 2)
- NME5 (NME/NM23 family member 5)
- SCD5 (stearoyl-CoA desaturase 5)
- ZNF606 (zinc finger protein 606)
- ELAC2 (elaC ribonuclease Z 2)
- CHEK2 (checkpoint kinase 2)
- TLR5 (toll like receptor 5)
- NUP62 (nucleoporin 62)
- RNF39 (ring finger protein 39)
- KCNJ15 (potassium inwardly rectifying channel subfamily J member 15)
- CDPF1 (cysteine rich DPF motif domain containing 1)
- RBM22 (RNA binding motif protein 22)
- PLK1 (polo like kinase 1)
- CDCA3 (cell division cycle associated 3)
- FGD6 (FYVE, RhoGEF and PH domain containing 6)
- THAP11 (THAP domain containing 11)
- PEX11A (peroxisomal biogenesis factor 11 alpha)
- TTC9 (tetratricopeptide repeat domain 9)
- LPCAT3 (lysophosphatidylcholine acyltransferase 3)
- MKI67 (marker of proliferation Ki-67)
- COPZ1 (coat protein complex I subunit zeta 1)
- RLN2 (relaxin 2)
- RNF24 (ring finger protein 24)
- ZNF304 (zinc finger protein 304)
- RFNG (RFNG O-fucosylpeptide 3-beta-N-acetylglucosaminyltransferase)
- RAB36 (RAB36, member RAS oncogene family)
- DBR1 (debranching RNA lariats 1)
- RBM47 (RNA binding motif protein 47)
- DCPH1 (damage control phosphatase 1)
- PTAFR (platelet activating factor receptor)
- P4HA2 (prolyl 4-hydroxylase subunit alpha 2)
- ECHS1 (enoyl-CoA hydratase, short chain 1)
- BAHD1 (bromo adjacent homology domain containing 1)
- LANCL2 (LanC like glutathione S-transferase 2)
- NDN (necdin, MAGE family member)
